Gene set: Mapping Allelome Tissue-Specific Allelic GSE75957 28
Species: Mus musculus
Database: Enrichr library RNAseq Automatic GEO Signatures Mouse
Study: GSE75957
Set type: genes differentially expressed between conditions of a GEO RNA-seq study

Up-regulated or higher (250):
Ier3, Slc22a3, Rsph3b, Gm7634, Ndufaf2, Nxph4, Ahcy, Rpl7a-ps10, Cpxm1, B3galt1, Rps16-ps2, Gvin-ps5, Tppp3, Prl7a1, Pik3ip1, Gm5597, 1110032F04Rik, Fndc1, Chct1, Sema7a, Arl6, Ly6a, Ficd, Tmem54, Nyap1,
Gm5739, Ctla2b, Ism1, Cd83, Gm14121, Nxf3, Prl2c1, Rps6ka2, Slc7a10, Mospd3, Tdrd5, Tspan10, Rgl2, Ptgdr2, Fgd1, Rpl15-ps3, Gm3696, Pnldc1, Pllp, Tor3a, Serpine1, Osm, Tpbg, Inafm1, Zfp97,
Gm10762, Gm10073, Prr7, Smarcd3, Dkk1, Ring1, Dynlt1b, Nppb, Ms4a6c, Cdkn3, Hddc3, Rpl27-ps3, Isg20, Tmem181a, Tnfaip8l2, Cyp2e1, Tmem140, Chrdl2, Hpgd, Tapbpl, Tmem181b-ps, Oas1a, Dtd1, Pnoc, Numbl,
Gm4149, Ak1, Gm6457, Ctla2a, Ctse, Wdr27, Ogfod3, Sbk3, 2310061I04Rik, Gm6900, Atg9a, Rps18, Slfn2, Prl2c2, Gm20472, Nudt10, Prkn, B4galnt4, Grb7, Trp53i13, Oasl1, Ifit1, B3gnt8, Zdhhc14, C1qc,
Ctsl, Gm13292, Rpl31-ps8, Pex10, Irgm1, Ceacam13, Haghl, Prl2c5, Bace2, Btbd9, Inhbb, Tspan13, Il1r2, Ube2l6, Prl7b1, Efna1, Sema6c, Tnfrsf11b, Prrt3, Prl4a1, Kctd11, Pepf, Twist2, Tspan8, Kctd13,
Cyp39a1, Hrct1, Hcfc1r1, Hebp2, Smarce1-ps1, Prl2a1, Tpt1-ps6, Sergef, Ccn1, H2-Ab1, Enpp7, Prl2c3, Insl6, Ifnk, Rab6b, Tbl3, Slc25a29, Serpinb6c, Fam110b, Ceacam9, Limk1, C1qtnf1, Gm26920, C330018D20Rik, Pde10a,
Hba-x, Ccn2, Oas1g, Zfp707, Thsd7b, Pirt, Gm12174, Rps27a-ps3, Ccr1l1, Prl8a6, Polr2l, Gm14388, Gm8756, Slc39a2, Psg22, Prl3d1, Gpx2-ps1, Rcn3, Clu, Slc6a12, Zfp995, Prl8a2, Smoc2, Phf11b, Gm12168,
Dkkl1, H2-Q4, Gm2451, Psg29, Hbb-bh1, Slc22a5, Ccl12, Rnf113a1, Rpl19-ps11, Lgals3bp, Spsb1, Gm28530, Rpl9-ps7, Phf11d, Col26a1, Fst, Orai3, Gm10291, 4930486L24Rik, Cyp4f13, Slc27a6, Plaur, Wnt16, Gkn2, Rtp4,
H2-K1, Zfp983, Ggt1, Bcat1, Apobec1, Irx5, Igf2r, Pamr1, Phf10, Gm5915, Gm21974, Mmp19, Glo1, Tmem98, Obp2b, Gm10076, Dand5, Rps2, 1700010I14Rik, Wrnip1, Ifitm3, Eif4ebp3, Pemt, H2-Q7, Gucy1b2,
Gm9800, Gm28035, H2af-ps2, Dusp18, Lrrc20, Ermard, Nppc, Cisd3, Plod2, Rps28, Dnase1l3, Tacstd2, Gm33626, Egln3, Dact2, Gm8146, Gm16439, Gm10080, Selenok-ps8, Gm13408, Hsd17b8, Dhx58, Nupr1, Csf1r, Tmem185b

Down-regulated or lower (250):
2310003L06Rik, Abca17, Abcb1b, Acat3, Ace2, Acer2, Ackr2, Adgrg7, Adgrl3, Aifm2, Aifm3, Akap17b, Aldh6a1, Aloxe3, Ankrd31, Ap3b2, Arl14epl, Atp8a2, Axin2, Bahcc1, BC049715, Bcl2, Bdh2, Bhmt2, C1s2,
Cachd1, Caps2, Cav1, Cbx7, Ccdc150, Ccdc30, Ccdc57, Ccdc73, Ccdc82, Ccdc85c, Ccrl2, Cd300lf, Cdkl4, Celf3, Cep295, Cep41, Cep55, Cfap53, Cfap95, Cip2a, Cnksr3, Cpne5, Cps1, Cryab, Cts6,
Ctsj, Ahrr, Dcbld1, Dclk1, Dcun1d4, Decr2, Defb42, Dennd11, Dhx35, Dnai4, Ear6, Egflam, Ehd3, Eif4a3l1, Ell3, Elovl2, Enox1, Enpep, Entpd5, Fam111a, Fam78a, Fastkd1, Fbln5, Fbp2, Fer1l5,
Fmn2, Fsbp, Gab3, Gad1, Gcm1, Gem, GM10040, Gm10171, Gm10263, Gm10355, Gm10570, Gm11847, Gm13034, Gm13416, Gm13961, Gm14324, Gm14391, Gm14445, Gm15784, Gm16574, Gm17205, Gm18711, Gm18733, Gm19684, Gm20056,
GM21293, Gm27179, Gm29666, Gm336, Gm3558, Gm4234, Gm42791, Gm4631, Gm5316, Gm5841, Gm5912, Gm6733, Gm6743, Gm7162, Gm7416, Gm7645, Gm7729, Gm9207, Gm9776, Gm9797, Gm9877, Gstm7, Gvin-ps3, Gvin2, H2-DMa,
Hey1, Hlcs, Hmgn3, Hsd3b3, Idi1-ps1, Ift80, Igdcc3, Kcnb2, Kcnv2, Khdc1a, Kif12, Kif9, Kifc5b, Klf12, Kyat3, Lgals4, Lss, Ly75, Lyve1, Lzts1, Mal2, Mphosph10, Mrip-ps, Msi1, Mtcl1,
Myb, Nfatc1, Nlrc3, Nlrp5, Notch3, Npas2, Npr3, Nptxr, Nrg1, Ntrk2, Nxpe4, Ociad2, Ogfod1, Or5ad1-ps1, Pacsin1, Pakap, Paqr9, Parpbp, Pax5, Pcdhga6, Pcdhgb8, Pced1c-ps, Pde4b, Per3, Phf19,
Pla2g10, Plekhb1, Ppara, Rbm12b1, Rbmx2, Rdh11, Reep1, Rnd3, Rorb, Rps12, Rps12-ps9, Rps18-ps5, Rps18-ps6, Rps2-ps10, Rragd, Rrp1b, Rtl9, Scd2, Serpind1, Sfrp2, Sft2d1rt, Siglece, Sik1, Slc13a4, Slc14a1,
Slc16a4, Slc1a1, Slc26a3, Slc26a4, Slc28a3, Sort1, Spmip4, Srpk1, Steap4, Strc, Susd4, Tagap1, Tasp1, Tbc1d24, Tbx5, Tcp11x2, Tdrd1, Tmem178b, Tmem26, Tmem72, Tmod1, Tnxb, Trim43a, Tspan7, Ttk,
Ttc38, Ttll1, Tubb1, Umodl1, Vmn2r55, Vps33b, Vtcn1, Wdr31, Xrra1, Zfp1005, Zfp108, Zfp160, Zfp354b, Zfp382, Zfp40, Zfp433, Zfp750, Zfp82, Zfp862-ps, Zfp960, Zfp975, Zfyve26, Zscan4c, Zscan4e, Zscan4f
